Gene set: Single-Cell Bach2-Deficient Foxp3 Treg GSE128175 1
Species: Mus musculus
Database: Enrichr library RNAseq Automatic GEO Signatures Mouse
Study: GSE128175
Set type: genes differentially expressed between conditions of a GEO RNA-seq study

Up-regulated or higher (249):
1500009L16Rik 9930022D16Rik Abracl Acot7 Acot9 Actg1 Adap1 Ahr Alg10 Alg9 Amn Angpt2 Angptl2 Apbb1 Aplp2 Arhgap19 Arl5a Arl6ip1 Arpc1a Arpc1b Arpc4 Asf1b Aurkb Avl9 Bach2
Basp1 Bbip1 BC089491 Bcl2a1d Birc5 C8g Calm3 Calr Capg Capza1 Ccna2 Ccr2 Ccr3 Cd37 Cd3g Cd81 Cd82 Cd9 Cdca3 Cdca5 Cdk1 Cdkn2c Cenpa Cenpp Cep55
Cib2 Cish Cited2 Cks2 Cmtm7 Ccr4 Cnpy2 Col15a1 Cpt1a Crip2 Cst6 Ctla2a Ctla2b Cxcr3 Cxcr6 Cit Diaph3 Dkkl1 Dnajc8 Dusp5 Dym Ebi3 Emb Emc8 Erdr1x
Esd Etv6 Fam110a Fam110c Fam177a2 Fam32a Fbxl18 Fgfbp3 Fignl1 Fnbp1 Fzr1 Gadd45g Rgs16 Glmp Glrx Gm10644 Gm17324 Gm3115 Gm3248 Gm44958 Gm45186 Gm8752 Gm9697 GM9864 Gmnn
Gnb2 Gtse1 H1f0 H1f1 H2ac8 H2ax H2az1 H2az2 H2bc11 H3c11 H3f3b HIST1H2AP Hmgb1 Hmgb2 Hprt1 Icos Id2 Ide Ifi27l2a Ifng Ifngr1 Iftap Ikzf2 Il17rb Il18r1
Il2rg Impact Itm2a Itm2b Kdm2b Kif22 Lamp2 Lancl3 Leprot Lgals1 Lig1 Lilrb4a Lime1 Lman2 Lmnb1 Lmtk3 Lpar6 Lsp1 Ltb4r1 Lxn Ly6a Ly6e Ly96 Lysmd4 Maf
Map2k3 Map7d3 Mapkapk3 Mcm6 Mea1 Mki67 Mkrn1 Mmadhc Mmp15 Mrps12 Mtus2 Myo1f Nbeal2 Ndrg1 Neb Niban1 Ninj2 Noct Nuf2 Nusap1 Opn1sw Pclaf Pdlim7 Pex16 Pglyrp1
Phactr2 Pias1 Pim1 Pink1 Pla2g4c Plaat3 Pld3 Plekhf1 Ppp1r15a Prim1 Prr13 Ptp4a2 Racgap1 Rad51ap1 Ralgds Rasa1 Rbbp4 Reep5 Rflna Rnaset2b Rrm2 S100a10 S100a11 S100a3 S100a4
S100a6 Samsn1 Sdc4 Sec14l2 Selenop Sh3bgrl3 Slc16a9 Slc3a2 Slc5a10 Slc66a3 Smco4 Smim3 Socs2 Sp110-ps2 Spty2d1 Srgn Stmn1 Tasl Tbcb Tcf19 Tecpr1 Teddm3 Themis Tigit Tmbim6
Tmem254 Tnfrsf18 Tnfrsf1b Tnfrsf9 Top2a Trac Trav13-4-dv7 Trib1 Tspan17 Tspan31 Ttc39c Ttll3 Txn1 Ubc Ugp2 Vhl Vps54 Wdr31 Wls Xk Xkrx Ywhaq Zbtb38 Zfp703

Down-regulated or lower (250):
Abhd11, Adap2, Amd1, Ankrd23, Apol11b, Arhgap5, Arl15, Asap1, Atg16l2, B230219D22Rik, BC005561, Bcl11b, Bcl2, Bfar, Bmpr1a, Boc, Btf3l4, C1qbp, Card11, Carmil3, Cbx4, Ccr7, Cd72, Cdk5r1, Cldn10,
Clec2e, Clec4a2, Corin, Cox7a2l, Cpne7, Csgalnact1, Ctrl, Dapl1, Ddit4, Ddx47, Dennd2d, Dmtf1, Dnajc27, Dnase1l3, Dtx1, Edrf1, Eef1a1, Eef1b2, Eef1g, Eef2, Efnb3, Evl, Extl2, Fer1l6, Fgf13,
Flacc1, Ftsj3, Gata1, Ggact, Gjd4, Gm10163, Gm10240, Gm10275, Gm10288, Gm10548, Gm11346, Gm12902, Gm12918, Gm13370, Gm14125, Gm14648, Gm15427, Gm15500, Gm17455, Gm4149, Gm42718, Gm4332, Gm4631, Gm6612, Gm7536,
Gm8292, Gm8473, Gm9843, Gm9938, Gphn, Gpr18, Gramd4, Gsta4, Gucy1a1, H2-Ob, H3c7, Ppox, Heatr1, Hes5, Hpgd, Hspa1b, Hspe1, Igf2r, Igfbp4, Igha, Iglon5, Il18bp, Il6st, Impg2, Itga6,
Kat2b, Kbtbd11, Las1l, Mccc1, Me3, Mettl1, Mical3, Mindy2, Mrm3, Mrps28, Msl1, mt-Co3, mt-Cytb, Naca, Nit2, Nme2, Nob1, Myc, Nop53, Npm1, Npm3, Nsd3, Nsg2, Nudt17, Obp2a,
Otud6b, Pdf, Pdlim1, Pecr, Pik3ip1, Plagl1, Plp1, Polq, Polr3f, Prkca, Prrg2, Prss12, Pth1r, Rab4a, Rab6b, Rack1, Rap1gap, Rbm7, Rexo2, Rnf208, Rpl10-ps3, Rpl10a-ps1, Rpl13a, Rpl14, Rpl15-ps6,
Rpl17, Rpl18, Rpl18a, Rpl19-ps11, Rpl22l1, Rpl23, Rpl23a, Rpl23a-ps2, Rpl24, Rpl26, Rpl28-ps1, Rpl29, Rpl3, Rpl30, Rpl31-ps8, Rpl32, Rpl34, Rpl35, Rpl35a, Rpl36, Rpl36a, Rpl37, Rpl38, Rpl39, Rpl4,
Rpl41, Rpl6, Rpl7, Rpl7a, Rpl8, Rpl9, Rplp0, Rplp1, Rplp2, Rpp38, Rps10, Rps11, Rps12l1, Rps14, Rps15, Rps15a, Rps17, Rps18, Rps19, Rps2, Rps20, Rps21, Rps23-ps1, Rps24, Rps25,
Rps26, Rps27, Rps27rt, Rps28, Rps29, Rps3, Rps3a1, Rps4x, Rps5, Rps7-ps3, Rps8, Rps8-ps5, Rps9, Rpsa, Rsrp1, Sapcd1, Secisbp2, Sell, Sertad1, Slc19a1, Slc28a2b, Slc7a6, Snai3, Sostdc1, Speer1i,
Spink13, St8sia6, Sytl3, Tbc1d1, Tbc1d16, Tiam1, Tinagl1, Tlr6, Tmem42, Tpt1, Treml2, Trmt112, Tsc22d3, Tshz3, Tuba8, Tubd1, Ubr7, Uchl3, Usp10, Vkorc1, Wdr17, Xylt1, Zfas1, Zfp2, Zfp951
